CPC006 SNUC4 6H-tl hras26 brd-k01877528-10.0
Homo sapiens, Enrichr library LINCS L1000 Chem Pert

Set type: genes differentially expressed after treatment with a drug or compound
Resource: https://clue.io/

Up-regulated or higher (111):
ABCA5, ABI2, ACAA2, ACSF2, ADCY3, AGR2, AKAP13, ANKRD12, AOX1, AP1M2, API5, APMAP, ARHGEF16, ARHGEF7, ASB4, ATG9A, ATP11B, ATP5F1D, BATF, BBS9, BNC2, C1QB, CAPN10, CAPZA2, CBFA2T2,
CCDC30, CCHCR1, CCL5, CD24, CD80, CD81, CDC14B, CEP68, CLCNKB, CLN3, CLU, COPS7B, CPOX, CR2, DICER1, DIPK2B, DKFZP434A062, DLGAP4, DNASE2, DPF2, DTX2, EIF5A, ENPP1, ENSA, EP300,
FBXO9, FZD7, GFAP, GINS2, GPD2, H2BC8, HDC, HEBP1, HFE, HLA-DRA, HLTF, HTR5A, HUNK, ID3, ID4, IL12A, IL13RA1, IL22RA1, INTS3, INTS9, ITGA10, KBTBD11, KBTBD2, KCNA2, KDM3A,
KIR3DL1, KLHL9, L1CAM, LARP1, LDB3, LINC00472, LRRC14, MIA2, MYO1F, NAXD, NEU2, NOTCH1, NPAS1, NPAS2, NPBWR2, NPHP4, NPR1, NRG1, NUP214, PDE3B, PIGF, PMP22, PNMA2, PPFIBP2, PPIA,
PRKCI, PRNP, QKI, RRN3, SYNRG, TLR5, TMEM230, XPNPEP2, ZNF79, ZNF821, ZNHIT6

Down-regulated or lower (50):
ADGRB3, AK2, AP2B1, AP3S2, APOC4, ARHGAP35, ARL3, ARMC6, ASPH, ATG12, ATP8B2, BCAT1, BEND5, CCKBR, CD44, CD47, CDC27, CDC5L, CHPF2, CLDND1, CLEC10A, CLN5, CNOT1, CREBBP, DCUN1D4,
DNAJC4, DYRK2, EIF3H, ENTPD4, EPHB1, EPRS1, ERCC5, FKBP4, FOXG1, GLP1R, GUCY1B1, HEXB, KDELR2, KDM5A, KDSR, NPRL3, NTRK2, PAGR1, PARP2, PPIB, PYY, SCP2, SLC25A16, STAC, TSPAN4
